Organism: Homo sapiens
Source: Enrichr library LINCS L1000 Chem Pert
Set type: genes differentially expressed after treatment with a drug or compound
Resource: https://clue.io/

Up-regulated or higher (179):
ABHD4, ABI1, ACSL3, ADAM28, ADM, AIM2, AKAP8, AKR1B10, AKR1C1, AKR1C2, ALDH1A1, AP1G1, AQP3, ARAP2, ARL6IP1, ATF3, ATP1B1, ATP6V1D, ATP6V1G1, BCAP31, BCL7B, BLVRB, BNIP3L, BRD2, C7,
CAST, CCL19, CD27, CD59, CD63, CD9, CDC25A, CST3, CTNNA1, CTNNAL1, CTSL, CYLD, CYP51A1, CYTH1, DDIT4, DEFB4A, DNAJB2, DNAJB9, DUSP14, ECPAS, EIF2AK3, EMC3, EMP3, ERP44, FASTKD5,
FOXJ3, GABARAPL1, GADD45B, GADD45G, GFPT1, GPRC5A, GSN, HEXIM1, HMGCS1, HMOX1, HSP90B1, HSPA8, HSPB1, HSPH1, IDI1, IDS, IFRD1, IGHM, IL7R, IST1, KDM3A, KIF5B, KLF10, KLHL21, KLHL24,
KRT16, KRT6A, KRT6B, LAMP3, LBH, LDLR, LEF1, LGMN, LITAF, LTB, LY6D, MAFF, MALT1, MAP1LC3B, MAPKAPK2, MARCHF6, ME1, MIR22HG, MKRN1, MMP9, MPPED2, MPZL1, NCOA3, NDRG1, NEBL,
NELL2, NUP58, OGA, OSER1, PBXIP1, PDIA3, PDZK1IP1, PEA15, PI3, PIK3CA, PLOD2, PPP1R15A, PPP1R2, PRDM2, PRKCD, PSMD11, RAB11FIP1, RAE1, RAPGEF2, REEP5, RHCG, RHOV, RIOK3, RIT1, RLF,
RND3, RNF10, RNF11, RRAGC, RSRC2, RUNX3, SAT1, SERPINA3, SERTAD2, SFN, SFTPA2, SFTPC, SFTPD, SLC25A36, SLC7A11, SNX11, SPARCL1, SPRR1A, SPRR1B, SPRR2B, SPRR3, SQLE, STK17A, STK17B, SUCO,
TARP, TAX1BP1, TBC1D4, TENT5C, TFPI, THUMPD1, TM9SF3, TMEM41B, TMEM45A, TMEM87A, TNPO1, TPD52, TPM4, TSPAN13, TUFT1, TXN, TXNIP, TXNL4B, TXNRD1, UBXN7, UGCG, USP6NL, YPEL5, ZBTB10, ZDHHC7,
ZFAND5, ZMYND8, ZNF292, ZNF394

Down-regulated or lower (128):
GINS1, FAM107A, GATM, CPNE1, LSM2, GJA1, RUVBL1, MTCH2, MELK, MTHFD1, TYMS, CCDC90B, C1QBP, MYCBP, PBLD, HNMT, NUTF2, MET, NIPSNAP1, SLC38A1, IPO4, ARHGDIB, COA3, MYB, IMPDH2,
FEZ1, LMO2, MRPL15, KANK1, AGT, SORL1, MAD2L1, AHNAK2, HMGA2, FOCAD, LAMB1, FABP1, ATP5MC1, ZIC1, COX11, TIMM9, RWDD2B, PDE4B, HMGCS2, MXRA5, RRM2, NME1, CCND1, C3, PHLDA1,
KCNMA1, NREP, COL1A2, SULF1, PCMT1, CD44, LSM6, CEP15, CA12, DNPH1, TIMM8B, KRT19, NT5E, PTGER3, TP53I3, POLE2, DDB2, SPTSSA, ADAMTS5, CCNA2, LGR5, LRIG1, MRPS33, DKK3, ANXA4,
CXCL12, AASDHPPT, AREG, CDK4, PNMA2, MRPL12, PLAT, FAM216A, NDUFAF3, STOML2, ZMIZ1, SLC16A3, CCND2, APEX1, DUSP6, SLC25A46, CAD, GGCT, MRPS16, IFIT1, GALE, LUM, DDC, AIMP2, EREG,
RECK, GPD1L, SLC5A6, TFPI2, ZWINT, TMEM176B, ADIRF, APOM, DOK5, MRPL57, MFAP5, EMX2, IDH2, NDUFS7, ERBB3, AKR7A2, STAMBP, OXA1L, VCAN, PPP3CB, NAT1, ACOX2, MPV17, FTSJ1, TKTL1,
SERPINA6, SOX4, ICAM2

Gene set: LJP006 HEPG2 24H-radicicol-10
